Quantifying Rna-Protein Characterizes Recurrent GSE162366 8
Homo sapiens, Enrichr library RNAseq Automatic GEO Signatures Human

Study: GSE162366
Set type: genes differentially expressed between conditions of a GEO RNA-seq study

Up-regulated or higher (250):
ABHD10 AC090094.1 ACO2 ACSL5 ACTG1 ADAM10 ADGRG6 AGPAT5 AHCY AKAP12 ALCAM ANXA3 AP1S3 AP3S1 AREG ARHGAP18 ARHGAP29 ARHGEF12 ARL5B ASMTL ASPH ASS1 ATG12 AVL9 B4GALT5
CAPN1 CAV2 CCNB1IP1 CDCP1 CERS6 CHPF CKB CLDN4 CLDND1 CLU CNN2 COL12A1 CPOX CTSB CYB5B DCXR DDR1 DKK1 DOCK9 DPY19L1 DSE DSG2 DSP DUSP5 ECI1
EEF1A1 EEF1B2 EEF1G EEF2 EFR3A EIF3E EIF4A2 EIF4B EIF4G2 EPAS1 EREG ERI1 ERRFI1 EZR F2RL1 F3 FAM3C FAT1 FBXO2 FDXR FKBP5 FOXC1 FRMD5 FTL FXR1
GAA GDF15 GLG1 GNAI1 GPX4 GSR H1-0 HAS3 HBE1 HLA-A HLA-B HLA-C HLA-E HMGA1 HMGCR HS3ST1 HSP90AB1 HSPA5 HSPB1 ID1 ID3 IER3 IFITM3 IGFBP2 IL18
IMPDH2 ISG15 ISYNA1 ITGB1 ITPRID2 JPT1 JUNB JUP KITLG KLF10 KLF6 KRT19 KRT8 LAMB3 LAMC2 LAPTM4B LGALS3 LIMA1 LLGL2 LRBA LRRC75A LRRK1 LSR MAL2 MAN1A1
MDK MED13L MET METTL15 MIB1 MID1IP1 MKNK2 MSI2 MSMO1 MT-ATP6 MT-CO1 MT-CO2 MT-CYB MT-ND1 MT-ND4 MT-ND4L MT-ND5 MT-ND6 MT2A MTRNR2L12 MYC MYH14 MYL12A MYL12B MYO1D
MYO5B MYO6 NAPRT NIPSNAP1 NOP53 NR1D1 NR2F1 NT5E NTSR1 ODC1 P4HB PABPC1 PALLD PCBP1 PDE4B PDLIM5 PDP1 PER1 PERP PKP3 PLAU PLD3 PLIN3 PLXNB2 PPA1
PPP1R9B PPP3CA PRKACB PRKAR1A PSAP PTMA PYCR1 QSOX1 RAB11FIP1 RGS10 RHOB RHOBTB3 RNF141 RPL12 RPL13 RPL13A RPL3 RPL30 RPL36AL RPL4 RPL5 RPL7 RPL7A RPL9 RPLP0
RPLP2 RPS15 RPS16 RPS18 RPS28 RPS3A RPS8 SACK1H SAT1 SCD SCNN1A SEMA6B SEPTIN10 SERPINB1 SFN SGPL1 SHTN1 SIAE SLC16A3 SLC25A39 SLC38A2 SMARCD2 SMURF2 SNX9 SOX4
SOX9 SPATS2 SQSTM1 STK39 STMN3 SUMO2 TCF25 TCF7L2 TENT5A TES TGIF1 TMED10 TOB1 TOP1 TPT1 TRIB1 TSC22D1 TSPYL1 UBC VCAN VGF YBX3 YWHAZ ZBTB20 ZDHHC2

Down-regulated or lower (250):
ACSL3, ADGRG1, ADNP, ADRM1, AFAP1, AGRN, AKAP11, AKR1B1, ALDH1A3, AMIGO2, AMOTL1, AMOTL2, ANKRD11, ANKRD50, ANKRD52, ANP32B, ARHGAP23, ARL4C, AXL, B4GALT1, BACE2, BCOR, BOD1L1, BPNT2, BRD4,
BTBD3, CAV1, CC2D1B, CCND1, CCP110, CCT5, CD59, CFL1, CHML, CLNS1A, CLSPN, COL5A2, COL9A3, CRIM1, CRYBG1, CSE1L, CSPG4, CTPS1, CTSC, CTTN, DARS2, DDA1, DDX27, DNM1L, DNMT1,
DPYSL3, DROSHA, DTL, DUSP4, EBNA1BP2, EIF2B1, EIF3J, EIF4G3, ELOA, ERAP1, ERBB3, ETS1, ETV4, F2R, FADS1, FARSA, FKBP10, FLNA, FLNB, FOSL1, FOXM1, FTSJ3, FUS, GNE, GNG12,
GPATCH4, GRAMD1B, GTF2I, HAUS6, HDGF, HEG1, HMGN2, HNRNPDL, HNRNPR, HNRNPUL1, HSPH1, IL6ST, ILF3, INPP4B, INTS3, IQGAP3, IRAK1, ISG20L2, KDELR2, KIF11, KIF3C, KIFC3, KIRREL1, KRT80, L1CAM,
LAMA4, LAMA5, LAMB1, LAMC1, LARP1, LIMCH1, LIX1L, LMNA, LMNB1, LOXL4, LRATD2, MAP1B, MAP7D1, MARS1, MCAM, MCL1, MICAL3, MICALL1, MLH1, MOCOS, MOSMO, MPRIP, MTCL2, MYBBP1A, MYH10,
NCBP1, NCOR1, NEDD4L, NES, NETO2, NF1, NFIX, NOL6, NPAS2, NR3C1, NRP1, NSD2, NSUN2, NUCKS1, NUF2, NUP214, OAS3, OBSL1, PA2G4, PCBP2, PEA15, PFAS, PHF14, PLAT, PLCG1,
PLIN2, PMP22, PRKD3, PRPF19, PRSS23, PSAT1, PSMB4, PSMC4, PSMD11, PSME3, PTPN14, PUM3, PYGB, RASSF8, RBM39, RBMS1, RECQL, RPN2, RRM2, RTF1, RTN4, S100A4, SEC61A1, SEMA3A, SEMA3B,
SERPINE2, SF3B4, SH2B3, SH3PXD2A, SKIC3, SLC20A1, SLC25A13, SLC26A2, SLC39A1, SLC43A3, SLC7A1, SLC7A5, SMARCA2, SMARCA4, SMC2, SMC4, SMG5, SPARC, SPRY2, SPTAN1, SPTBN1, SRM, SRPRA, SRPX, SSRP1,
ST3GAL4, STAG1, STK10, STOM, SULF2, TAGLN2, TASOR, TBL1X, TCOF1, TFAP2C, TGM2, TGOLN2, THBS1, TIMP3, TINAGL1, TMX4, TNC, TNS3, TOP2A, TOPBP1, TPM1, TPM3, TRHDE, TRIM44, TRIP13,
TRMT112, TRMT6, TSR1, TUBA1B, TUBB, TXLNA, U2AF2, U2SURP, UBA2, UBAP2L, UCHL5, UQCRH, USP22, UTP14A, UTP6, VIM, WARS1, WWTR1, XPOT, YWHAE, ZBTB38, ZCCHC24, ZMYND8, ZNF326, ZNF598
